Gene list: Furfural
Species: Homo sapiens
Database: Enrichr library LINCS L1000 Chem Pert Consensus Sigs
Set type: genes differentially expressed after treatment with a drug or compound
Resource: https://maayanlab.cloud/sigcom-lincs/#/Download

Up-regulated or higher (243):
AAMDC, ABCG2, ABHD17B, ACADM, ACAT2, ACTA2, ACTG2, ADGRL3, AEBP1, AFF1, AFP, AHNAK2, AHSG, AKR1C2, AKT1, ALOX5AP, AMDHD2, ANK2, APOA2, APOB, APOD, AREG, ARFGAP3, ARHGAP29, ARHGDIB,
ATP1B3, ATP2B4, BCAM, BHLHE41, BICD1, BMP2, C2CD5, CA12, CA6, CALB1, CALML3, CAPRIN2, CASD1, CCDC86, CCN3, CCNG2, CD38, CDH16, CDH6, CDK17, CDKN1B, CHMP4A, CHST2, CLDN8, CLGN,
CP, CPM, CRIP1, CRIP2, CRISP3, CRLF1, CRY1, CTPS1, CYCS, CYP26B1, DHDDS, DHRS11, DHRS2, DIDO1, DPP4, E2F2, EIF5, EMX2, ENO1, ENO2, ERBB2, ERG, ESR1, EYA2, F13A1,
FARP1, FASN, FBLN1, FBP1, FDPS, FEZ1, FGG, FKBP1B, FZD6, GCHFR, GDPD5, GLDC, GNLY, GOLT1B, GPC3, GPER1, HBZ, HERPUD1, HGD, HOMER3, HOPX, HSD17B11, HSD17B2, HSPB7, IKZF1,
IL2RG, INTS13, IPO13, IRF4, ISG20, ITGB4, ITPR1, ITPRID2, JUP, KCNE4, KDM3A, KLHL3, KMO, KRAS, KRT14, KRT16, KRT19, KRT5, KRT6A, LAMB2, LRP10, LTF, LYZ, MAN1A1, MAOB,
MAP4K3, MAPK13, MEIS1, MEIS2, METRN, MT1X, MYH10, MYH11, MZB1, NADK, NME1, NPR1, NREP, NRIP1, NUDT9, NVL, OBSL1, OGFOD3, OPN3, P2RY14, P4HA1, P4HB, PAEP, PCDH9, PCOLCE2,
PDE8B, PDK1, PERP, PLCB1, POLG2, POSTN, PPOX, PPP1R16B, PPP1R3C, PPP2R3C, PPP2R5E, PRPF4, PSMD5, QDPR, RAD51C, RAG1, RCAN1, REEP1, RESF1, RFC1, RPL10, RTN1, S100A7, S100A8, SCGB1D2,
SCGB2A2, SCN3A, SCNN1B, SERPINA5, SERPINB9, SERPINE1, SETBP1, SFN, SFTPC, SGCE, SINHCAF, SLC1A1, SLC20A1, SLC25A36, SLC2A1, SLC30A1, SLC35D1, SLC35E3, SLC39A4, SLC6A8, SLPI, SMAD1, SMYD3, SNX11, SPRY1,
SSBP2, ST6GAL1, STOM, TACSTD2, TAGLN, TBXA2R, TCF3, TCF4, TCIM, TCL1A, TENT5A, TFPI2, TFRC, TGFBR3, TM4SF1, TMEM45A, TMOD1, TMPRSS3, TMSB15A, TNFRSF17, TNFSF4, TP53I3, TPI1, TPM2, TPM4,
TRAM1, TXNDC15, TXNIP, UBE2E3, UBE3B, UBR5, UPK3B, VLDLR, VPS16, XPO7, YBX3, ZMIZ1, ZNF134, ZNF419, ZNF512B, ZNF551, ZNF586, ZNF589

Down-regulated or lower (248):
ABAT, ABHD2, ABLIM1, ADAM19, ADD3, ADGRE5, ADH1C, ALCAM, ALPL, AMOTL2, AMPD3, ANXA1, ANXA6, APBB2, APIP, APOBEC3A, AQP9, ARL3, ARMCX2, ASCL1, ASS1, ATF3, ATP10B, ATP6V0E1, ATP6V1D,
ATXN7L3B, AUTS2, BASP1, BEX3, BID, BIRC2, BMP7, BSCL2, CAMLG, CD36, CD40, CD48, CD74, CDC42, CDC42EP3, CDC42SE1, CEACAM5, CEMIP, CEP55, CHEK2, CHN1, CKS2, CLCA1, CLEC2B, CLNS1A,
CNTNAP2, COL11A1, COL8A1, CORO1B, COTL1, COX6B1, COX7B, CPE, CRABP1, CRABP2, CSF1R, CXCL1, CXCL13, CXCL14, CXCL6, CXCL8, CYP1B1, CYP3A4, CYP3A5, DAAM2, DAP, DLK1, DUOX2, DUSP2, ECHDC2,
EEF1A2, EFHD1, EGR3, EIF3K, EPHA3, EPHB2, EPHB3, FABP4, FAM171A1, FOXF1, FSTL1, FXYD6, GABRP, GALNT3, GAPDH, GASK1B, GLB1L2, GOLGA7, GPR137B, GPRC5B, GRIA2, GSTA1, GTF2IRD1, HBB, HERC6,
HMGCS2, HMOX1, HS3ST3A1, HSPA8, HSPB8, HSPH1, HTATIP2, IARS2, ID1, IFI44, IFI44L, IFI6, IFIT1, IFIT3, IFIT5, IFITM1, IFITM2, IFITM3, IFT57, IGBP1, IGF1, IGFBP2, IKBKE, IL13RA2, ISG15,
ISL1, ITGB3, JAM3, KCNJ2, KCTD14, KIF1A, KIF5C, KLK10, KLK6, KLK8, KRT18, KRT81, LCK, LEFTY1, LIMCH1, LMO4, LSM5, LTB, LY6E, MAF, MAFB, MAL, MAP7, MDH2, MET,
MMP3, MMP7, MMP9, MRPS31, MTIF2, MUC5AC, MXRA5, NAV3, NBL1, NDE1, NEBL, NFAT5, NFE2L3, NKX3-1, NOTCH1, NOX1, NPC2, NPM1, NRGN, NTRK2, NUCKS1, NUPR1, ODAM, OLFM1, OLFM4,
P2RY13, PALLD, PCCA, PCK1, PCSK1, PDK4, PFDN4, PFDN5, PHLDA1, PLEKHB1, POLR1D, POPDC3, PPARG, PPFIBP2, PRRG1, PTGER2, PTPRN2, QPCT, RACGAP1, REG3A, RETREG1, RIN3, RNF128, RNF167, RPL11,
RPL26, RPL35A, RPL36, RPS17, RSAD2, RTN3, RXYLT1, RYR1, SCG5, SCML1, SERPINE2, SETD5, SLC25A15, SLC46A3, SLCO1B3, SNRPD2, SORD, SPINK4, SPON2, STC1, STC2, STK10, STXBP6, SYT1, TAC1,
TBX3, TCEAL9, TCFL5, TCN1, TIAM1, TLR4, TMEM176B, TNFAIP2, TNNT1, TPBG, TRIB2, TRIM22, TSC22D1, TXNDC9, UBE2D1, UBQLN2, UGT2B15, UQCR11, USP18, WDTC1, WFDC2, ZFAND1, ZNF267
